# AC-70-KV26_1uM

Organism: Homo sapiens
Source: Harmonizome dataset NIBR DRUG-seq U2OS MoA Box Gene Expression Profiles
Set type: drug perturbation
Association: gene-drug perturbation associations by differential expression of gene following drug perturbation
Measurement: gene expression by RNA-seq

Dose=1uM, 3-(4-(4-Chlorophenyl-4-hydroxypiperidino)methyl)indole, Dopamine D2 Antagonists targeting DRD2, HTR1E, HTR1F (Novartis, 133633)

Decreased expression (2):
- ATXN7L3B (ataxin 7 like 3B)
- MED11 (mediator complex subunit 11)

Link: https://pubchem.ncbi.nlm.nih.gov/compound/133633
